Capsaicin 1548943 rat GSE59727 sample 3693
Rattus norvegicus, Enrichr library Drug Perturbations from GEO

Study: GSE59727
Set type: genes differentially expressed after treatment with a drug or compound
Resource: http://www.ncbi.nlm.nih.gov/geo/

Up-regulated or higher (256):
Lum, Cd93, RT1-DMb, Sostdc1, Ttr, Ccr5, Scarf2, Icam2, Cav2, Plpp3, Clmn, Zfp36l1, Ptn, Rrm2, Mrgprb4, C1qb, Cybb, Or4f7, Egfr, Mapkapk3, Cd302, RT1-Da, Zc3h13, Nppa, Myo1g,
Emp1, Gem, Plscr1, Tex19.1, Cyba, Cd1d1, Vstm4, Fshb, Zfp286a, Il24, Kiss1, Tpsg1, Ccr4, Ngf, Ptprn2, Ramp1, Plbd1, Fgf8, Ambn, RGD1565959, C1qc, Igf2bp2, Pclaf, Napsa, Il36b,
Hbb-b1, Ctsw, Thbd, Or10a3, Afp, Cttnbp2, S100g, Pf4, Tmem114, Lgsn, Pard6g, Csrp3, Casp4, Ccl3, Myl9, Or4x5, Slc1a3, Ndc1, Ebag9, Hgfac, Myo16, Mylk, Plat, Or5b107, Ticrr,
Or4f6b, Lix1, Ppic, Or12d2, Fcer1g, Bcl2a1, Or7g23e, Mfsd2a, Fxyd1, Galnt7, Glipr1, Nmu, Slc15a1, Angpt2, Rnd3, Uba7, Tbxas1, Abcb1b, Ces1dl1, Fcna, Itga5, Ogn, Tmem236, S100a16, Dcn,
Phlda1, Adgrf3, Apoa5, Efemp1, Rarres2, Gulp1, Or2ak6b, Vom1r102, Rrad, S100a8, Rgn, Dusp4, Tlr2, Dab2, Ackr3, Adamts9, Cp, Arid4b, Igfbp6, Vip, F11r, Fam187a, Gpd1, Plac9,
Fancl, Ctss, Tekt2, Gpc3, Tf, Or5w18, Aif1, Or9s27, Vtn, Hectd2, Ifitm1, Clec4a1, Ddx19b, Colec12, Bhlhe22, Bcan, Sp2, Cadm4, Nck1, Slco1c1, Trpv3, Ephb1, Ccl5, Or2l13, Mrgprx2,
Tfpi2, Prl7a4, Fabp4, Cd74, HBA1, Or7e169, Npw, Or56a3b, Slc26a5, Ccl7, Foxp3, Ash1l, Ppargc1a, Krt16, Mme, Rock1, Emcn, Adgrf5, Clec10a, Clec4a3, Siae, Loxl2, Aplnr, Ncf1, Or4p22d,
Or2t29, Fabp7, Phgdh, Arhgdib, Wfdc12, Ccl6, Or5j1, Or10a2, Prox2, Kif9, Or5b100, Fbln5, Myoc, Eif2a, Ly6c, Nid1, Cd52, Btk, Itln1, RT1-Ba, Uhrf1, Nlgn1, Egflam, Hba-a3, Lect2,
Dok5, Serpinb9d, Rassf9, Gmfg, Apbb1ip, Ca4, Or6k14b, Vstm2b, Calcrl, Pofut1, Prl8a2, Prr5l, Tmprss5, Irs2, Efhd1, Sst, Tecrl, Adrb1, Or1f19e, Ly49s4, Tmem123, Or1a1, Krt23, Necap2, Tpsab1,
Psgb1, Mtx1, Il1b, Hs3st1, Sh3bp5, Mctp2, Bcl2l10, Sox6, Igbp1b, Scrg1, Mdfic, Unc5cl, Mgp, Cited4, Or4c120, Slc39a8, Gbp5, Sh2b2, Col3a1, Ccl4, Aldh1a1, Lad1, Clec7a, Vom2r68, Or8c20,
Hspa12b, Sult5a1, Or6c88, Cldn5, Nckap1l, S100b, Notch3

Down-regulated or lower (343):
Abca6 Acp3 Adamts3 Adcy5 Adcyap1 Aff1 Ahi1 Akr1b7 Alk Amdhd1 Amigo2 Ano3 Atox1 B3galnt1 B3gnt2 Barhl1 Bfsp1 Bhlhe23 Bmp4 Bpifa2 Cacna2d1 Cacnb1 Cacng6 Camk2a Camk4
Capn5 Card10 Carf Cartpt Catsper4 Cbl Cd44 Cd53 Cd72 Cdc25c Cdh11 Cdk18 Cds2 Cdx4 Cebpe Celf6 Chid1 Chn1 Chrne Clasrp Cldn10 Cldn16 Clic3 Cmah Cmtm2a
Coro2a Cpn1 Cpne5 Cps1 Creb3l1 Crh Ctdspl Cyp2c11 Cyp2j16 Cyp4f40 Dapk1 Ddah1 Ddi1 Dgkz Dnajc11 Dolpp1 Dpysl3 Dpysl4 Drd2 Dsp Dstn Dusp26 Dync1i2 E230034O05Rikl Eef2kmt
Efna5 En2 Erlin1 Fam117a Fam171b Fam227a Fbxl15 Fer Fgf21 Fitm1 Fmnl1 Fndc1 Gal Galk1 Galr2 Gfra2 Gfra3 Gjb3 Gna14 Gnal Gnaq Gpatch4 Gpbar1 Grik1 Grik3
Grk1 Hal Hbg1 Homer2 Hormad2 Hoxa9 Hpgds Hrh2 Hs6st2 Htr4 Iapp Igfbpl1 Impg2 Ina Inpp5d Ins2 Itih4 Itprid1 Jup Ka11 Kcnd3 Kcng1 Kcnip1 Kcnip2 Kcnip4
Kcnj5 Kcnk2 Kcnmb2 Kcnt1 Khdrbs2 Klk1 Krt75 Krt80 Lcn10 Lhx4 LOC259245 Lpar3 Lpar5 Lrrc14 Lrrc55 Lypd6b Lzts1 Mageb6 Map2k7 Mc4r Coxfa4l3 Mlec Mllt11 Mpped2 Mrgprd
Mrgprx3 Mycn Myt1 Neu4 Nfe2 Nhlh1 Nlrp3 Nnat Npas1 Nptx2 Npy5r Nqo1 Nrap Nrxn1 Nsg1 Nt5e Obp3 Olr1024 Or9r3c Or7a39 Or7g24 Or7h7 Or8b35 Or8b1c Or8b53
Or8g34 Or8g26 Or10d5jl Or6x1 Or9s23b Or51k2 Or9s14b Or14a260 Olr1400 Or2t48 Or2t47 Or2ak5 Olr1481 Or52h1 Or1e1e Or3a1f Or1a1b Olr1523 Or5h27b Or5k14 Or56b1 Or14j5c Or12d13 Or52e15 Or52e5b
Or56b6b Or5p1 Or10am5 Or5a1 Or5m8 Or8k27 Or8k32 Or10ag59b Or5i1 Or51a25b Or4p18 Or4c102 Or4c105 Or4c107 Or4c124b Or4a69 Or4b1c Or6z3 Or10ak7e Olr920 Osbpl6 Paqr5 Pax6 Pax7 Pcdha10
Pcmtd2 Pcsk2 Pde10a Pde9a Pdzk1ip1 Pigr Pik3c2g Pik3cd Plcl1 Plcxd3 Pmm2 Ppp2r2c Prdm4 Prok2 Prss34 Prss39 Prtfdc1 Pspn Ptgdr Ptger3 Ptgir Rab12 Rab27b Rab36 Ramp3
Rasgef1a Rasgrf2 Rasgrp1 Rasl10a Rcan3 Reg1a Rest Ret Rfpl4a Rbis Rgs4 Rgs7 Rims1 Rnf182 Rps6ka3 Rhoal1 Rspo2 Rxfp1 Sarm1 Scg3 Scml4 Scn10a Scn11a Scn4a Sdc1
Sdr16c6 Sgsm1 Sh2d4a Slc16a12 Slc22a19 Slc35d1 Slc36a1 Slc51a Slc52a3 Slc6a12 Slc7a11 Slc7a4 Slco4a1 Smim3 Spata19 Speg Spink14 Sult1b1 Syn1 Syt1 Syt13 Syt15 Syt9 Taar4 Taar7d
Taar9 Tac1 Tas2r144 Tekt3 Tfec Th Thpol1 Thy1 Ticam2 Tlcd5 Tmem106a Tmem176a Tmem255a Tmem63c Tmem72 Tmem74 Tnni3k Tnr Tph2 Tpm1 Trarg1 Trpc3 Trpv1 Tubb2b Ucp2
Usp29 Utrn Vgf Vnn3 Vom1r38 Vom1r6 Vom2r52 Vom2r6 Vstm5 Vwc2 Wfdc15b Wfdc18 Wnt3a Wnt4 Xylt2 Zdhhc1 Zdhhc24 Zfp458
